# CPC013 VCAP 24H-s1022-10.0

Organism: Homo sapiens
Source: Enrichr library LINCS L1000 Chem Pert
Set type: genes differentially expressed after treatment with a drug or compound
Resource: https://clue.io/

Up-regulated or higher (55):
- BLOC1S1 (biogenesis of lysosomal organelles complex 1 subunit 1)
- ATN1 (atrophin 1)
- HESX1 (HESX homeobox 1)
- CEP97 (centrosomal protein 97)
- CDC14A (cell division cycle 14A)
- CASP6 (caspase 6)
- CXCR4 (C-X-C motif chemokine receptor 4)
- ATG12 (autophagy related 12)
- SMARCA4 (SWI/SNF related BAF chromatin remodeling complex subunit ATPase 4)
- GNA11 (G protein subunit alpha 11)
- ALDH3B1 (aldehyde dehydrogenase 3 family member B1)
- GYPA (glycophorin A (MNS blood group))
- CYB5B (cytochrome b5 type B)
- CCKBR (cholecystokinin B receptor)
- EP300 (EP300 lysine acetyltransferase)
- CXCR1 (C-X-C motif chemokine receptor 1)
- PTGDR (prostaglandin D2 receptor)
- FASTKD2 (FASTK mitochondrial RNA regulator 2)
- CYP39A1 (cytochrome P450 family 39 subfamily A member 1)
- ACTL8 (actin like 8)
- TP53 (tumor protein p53)
- CASKIN2 (CASK interacting protein 2)
- BLNK (B cell linker)
- P2RY13 (purinergic receptor P2Y13)
- ELP4 (elongator acetyltransferase complex subunit 4)
- CD84 (CD84 molecule)
- CCR3 (C-C motif chemokine receptor 3)
- CCDC92 (coiled-coil domain containing 92)
- CDK1 (cyclin dependent kinase 1)
- PLS1 (plastin 1)
- ARL3 (ARF like GTPase 3)
- CDC45 (cell division cycle 45)
- AZI2 (5-azacytidine induced 2)
- CD81 (CD81 molecule)
- BTK (Bruton tyrosine kinase)
- CYP1A1 (cytochrome P450 family 1 subfamily A member 1)
- CLN3 (CLN3 lysosomal/endosomal transmembrane protein, battenin)
- AKT1 (AKT serine/threonine kinase 1)
- ARHGEF7 (Rho guanine nucleotide exchange factor 7)
- DNAJC6 (DnaJ heat shock protein family (Hsp40) member C6)
- MOG (myelin oligodendrocyte glycoprotein)
- PIGB (phosphatidylinositol glycan anchor biosynthesis class B)
- DBP (D-box binding PAR bZIP transcription factor)
- CRYZ (crystallin zeta)
- SCP2 (sterol carrier protein 2)
- HADHB (hydroxyacyl-CoA dehydrogenase trifunctional multienzyme complex subunit beta)
- MTMR7 (myotubularin related protein 7)
- FCER1G (Fc epsilon receptor Ig)
- CALHM2 (calcium homeostasis modulator family member 2)
- BABAM2 (BRISC and BRCA1 A complex member 2)
- ARHGAP35 (Rho GTPase activating protein 35)
- CRB1 (crumbs cell polarity complex component 1)
- EIF1AX (eukaryotic translation initiation factor 1A X-linked)
- EPHB1 (EPH receptor B1)
- CCDC93 (CCC complex scaffolding subunit CCDC93)

Down-regulated or lower (64):
ADARB1, ATF1, ATP2B1, BAHCC1, BATF, BCAR3, BNIP3, CAD, CALU, CDC42, CDK16, CREG1, CUL9, CYLC1, DHDDS, DLEC1, DSG2, DTNB, EPB41L1, GUCY1A2, HNRNPH3, HSPG2, IL12A, INPP5D, MAB21L1,
MFNG, MLNR, MYO10, NOX4, NPAS2, NPEPL1, NPHS1, NPM1, NR3C1, NTRK2, OGDH, OGT, PKLR, POLR1HASP, PRAMEF11, PRAMEF12, PRDM5, REEP4, RPA1, SYTL2, TBX10, VEGFA, ZNF783, ZNF787, ZNF79,
ZNF839, ZNF84, ZNHIT1, ZNHIT2, ZNHIT3, ZNHIT6, ZNRF4, ZP2, ZPBP, ZRSR2, ZSCAN12, ZSCAN16, ZYX, ZZEF1
